# GSE110524 2 V 4 METFORMIN MOUSE

Organism: Mus musculus
Source: Enrichr library RummaGEO DrugPerturbations 2025
Set type: genes differentially expressed after treatment with a drug or compound
Resource: https://rummageo.com/

Up-regulated or higher (7):
Asxl3, Calb1, Cpne4, Gpc5, Rps27l, Wfikkn1, Wnt10a

Study: GSE110524
